moracizine
Homo sapiens, DSigDB

Evidence: expression signature from Connectivity Map microarrays

Down in HL60 cells (1):
- CCL2 (C-C motif chemokine ligand 2)

Up in HL60 cells (6):
ADORA3, AREG, FKBP5, SDC2, THBS1, TSC22D3

Down in PC3 cells (1):
- CYP17A1 (cytochrome P450 family 17 subfamily A member 1)

Up in PC3 cells (1):
DUSP1
